Organism: Homo sapiens
Source: Harmonizome dataset LINCS L1000 CMAP CRISPR Knockout Consensus Signatures
Set type: gene perturbation
Association: gene-gene associations by differential expression of gene A following perturbation of gene B
Measurement: gene expression by L1000 assay

Increased expression (249):
CCL20, KYNU, KRT19, S100P, CYP1B1, MAGEA3, CYBA, TPD52L1, NPY1R, AMDHD2, AKAP12, LCN2, MMP7, HSPA1A, LEF1, ASNS, ETNK1, GOLGA8A, POU2AF1, CXCL5, CXCL1, PRAME, TSPAN8, TGFA, SFRP1,
LYN, FADS3, CSGALNACT1, HOXC6, WTAP, BIK, UCP2, CDKN1A, EGR1, ALDH2, BIRC3, GULP1, CFB, PDZK1IP1, PROM1, GADD45A, EPCAM, LTF, TCN1, TSPYL5, OPN3, G0S2, CITED2, RNF6, SNHG32,
EPS8, NEU1, MUC1, DEPTOR, SERPINA1, PCP4, MAGEA12, SOCS1, ARHGEF3, SPOCK1, GOLT1B, AGR2, CXCL8, CAPN1, GCHFR, CST3, PRKCB, PSAP, ISG20, NMU, KRT7, H2BC12, TOP2B, PDGFC, DBN1,
GMDS, ARL8B, MDK, PRKAR2B, ADO, TFPI2, SLPI, IL6, CHMP4A, OSBPL10, KDELR3, PLAAT4, QPCT, PLCB1, RCHY1, RBM47, PLK2, TMEM135, MT1X, RFX5, FUCA1, SOD2, LTBP2, MET, S100A12,
BCR, ADAMTS1, WFDC2, REG1A, H2AC6, FGF13, FHIT, ARG2, SULT1A1, LMO2, TAX1BP3, WASF1, GLRX, MFSD1, DGKZ, HBZ, TCL1A, AKR1C3, GALNT7, NAMPT, FYB1, INPP4B, TAP1, S100A9, FGG,
CHST2, DMXL2, NPTN, SCG5, PNN, CHIC2, PLAAT1, CCNG2, DACT1, CD38, NQO1, CALB1, CLEC11A, RTN3, MICB, TIPARP, PLAAT3, HMGA1, PAX5, ARPP19, CLDN1, ADGRE5, ATG101, MRPS12, NADK,
ABCF3, WAC, PICALM, CFD, CDCP1, ELF1, VLDLR, CRISP3, NPC2, BTG2, SCAND1, AIM2, GNA11, HHEX, TNFAIP8, GPATCH2, PDXK, RAB5IF, ZNF267, NRN1, ACAA1, S100A8, PRKCZ, VCAN, SPTSSA,
PTK2B, BMI1, RASGRP1, LY96, THAP9-AS1, H2BC5, ANXA4, SLC19A2, ALDH1A1, SMAD7, CLGN, CD7, GDF15, TMEM132A, HMOX1, CDC34, IPCEF1, LYL1, GRINA, POLR2D, EFHD2, STK38, CARMIL1, LSM8, ZMAT3,
CYTH1, TM4SF1, TMT1A, LILRA2, TYMS, NPTXR, HSPH1, BBLN, BAZ2B, BBIP1, AKAP8L, CD79B, KLHL24, PDE1A, SLC1A1, ATP2A3, ICAM2, INPP5A, C3orf52, USP3, NOX4, PTGS2, KLHL21, RAD23B, TARS1,
DCPH1, PDE10A, LAMB3, NUPR1, PBXIP1, DPYSL4, G3BP2, FBXO11, EIF5A, CCN3, HECA, UCHL1, HMGN3, GCNT3, ECT2, CD79A, CXCL3, MSRB2, MBOAT7, SOCS2, H2AC25, CACNA2D3, PGD, SLC6A14

Decreased expression (250):
HPGD, MAP7, NFATC3, PCK1, HOPX, COL3A1, KRT1, A2M, ZNF395, CXCL14, NES, PBX3, GLO1, TIMM22, GJA1, RGCC, CALML3, NPR3, RNASE1, AQP1, ADIRF, SNX7, CCNF, CRABP1, NEBL,
PTPRZ1, FSTL1, TIMP3, BEX3, FERMT1, FCGBP, PON3, FGFR3, LCP1, SPARCL1, ATP11B, SPRR1B, PDLIM1, ADGRF5, KRT5, EFHD1, XPO7, AUTS2, TRIM29, ALOX5AP, BBOX1, S100A7, HERPUD1, CEACAM1, EXPH5,
KRT2, LAPTM5, HEY1, HSD17B6, CYP2J2, FABP5, BHMT, ITGB2, TYRP1, SPRY2, NOX1, SLC17A4, TSPAN3, ATP10B, SRGN, SRC, SPRR1A, GAL, FBP1, OLFML3, ACAT2, MAPRE2, PSMD10, POSTN, RAPGEF5,
TUBB2A, CRELD2, DAB2, CLCA1, DPYD, KRT23, DSG1, SPINK5, NR4A3, SLC47A1, SCRG1, CYP4B1, ENPP2, PLEK2, MEN1, SDC1, TRMT2B, S100A2, FXYD6, WFDC1, UQCRC2, TACC1, PER3, HSDL2, MS4A12,
SPARC, ECM1, NUDT21, DPYSL3, GNAS, FMO2, CYB5A, PDGFD, ABCA8, CNTNAP2, UBB, TUBB2B, IVL, AKT3, PCOLCE, FMO4, BTNL8, SCGB1A1, RNASE6, MKNK1, LAMP3, CYP3A5, ZBTB20, SPINK2, SERPINA6,
ACTA2, DCHS1, ABCG1, CLCA4, IMPA2, SPRY1, COG7, PPP1CB, IFI27, BCHE, SPP1, CA2, CDH1, ADH1C, VPS72, PNMA2, CYP2B6, PDLIM3, SKP1, CYP3A4, LYPD3, UNC13B, RFTN1, SLC17A1, EDNRB,
OAS2, SEMA5A, SCGB1D2, ENPP1, SPRR3, IL10RB, PDE4B, TENT4A, RNF125, CYP27A1, UNG, PADI2, SFTPC, ACTG2, EPB41L4B, PPP1R3C, CD200, DNASE1L3, RDX, MTHFD1, ID3, MAB21L2, COLEC12, FABP1, SPRY4,
ACTB, HSPA5, CNN3, LRRN3, ITGA8, KLK10, RGS1, SLC17A3, PECR, TDO2, STK10, DUSP11, PODXL, TAGLN2, COL4A6, INSM1, CX3CR1, NDUFB6, NDRG4, KLK5, SYNM, CGA, DIPK1A, GBA3, TMEM204,
ARHGDIB, CTSK, UPB1, NR4A2, RCAN2, CYP2A6, PTMA, TAF9B, CDSN, MX1, CADM1, LORICRIN, ACSL5, ADGRL2, HSP90AA1, SCGB2A1, OLFML2A, EPHX2, ALDH3A2, RPA3, DUOX1, CD36, MCM5, TMEM176A, HSPB1,
GLTP, MBOAT2, PLA2G2A, GAS2, GART, POPDC3, CLIC5, PXMP4, KRT6A, TFAP2C, SPIN1, LECT2, IGSF3, CDC42BPA, GMFG, SRSF1, MANF, RABEPK, SEMA6A, NPIPB3, EGLN3, CYB5R2, SLC16A1, IER2, PAMR1

Gene list: CXCR2
chemokine (C-X-C motif) receptor 2. The protein encoded by this gene is a member of the G-protein-coupled receptor family. This protein is a receptor for interleukin 8 (IL8). It binds to IL8 with high affinity, and transduces the signal through a G-protein activated second messenger system. This receptor also binds to chemokine (C-X-C motif) ligand 1 (CXCL1/MGSA), a protein with melanoma growth stimulating activity, and has been shown to be a major component required for serum-dependent melanoma cell growth. This receptor mediates neutrophil migration to sites of inflammation. The angiogenic effects of IL8 in intestinal microvascular endothelial cells are found to be mediated by this receptor. Knockout studies in mice suggested that this receptor controls the positioning of oligodendrocyte precursors in developing spinal cord by arresting their migration. This gene, IL8RA, a gene encoding another high affinity IL8 receptor, as well as IL8RBP, a pseudogene of IL8RB, form a gene cluster in a region mapped to chromosome 2q33-q36. Alternatively spliced variants, encoding the same protein, have been identified. [provided by RefSeq, Nov 2009] (NCBI Entrez Gene Database, 3579)
Link: https://ncbi.nlm.nih.gov/gene/3579
